Set: 3d CPM
Species: Rattus norvegicus
Database: Enrichr library TG GATES 2020
Set type: genes differentially expressed in rat or human cells and tissues after a compound
Resource: https://toxico.nibiohn.go.jp/english/

Genes (84):
Akr1c12, Alas2, Alox15, Ankh, Arhgap11a, Arl6ip1, Aspm, Aurkb, Bub1, Ccna2, Ccnb1, Ccng2, Cdc20, Cdc25b, Cdca3, Cdca5l1, Cdkn3, Cib2, Cks2, Cmtm6, Crem, Cyp7a1, Dlgap1, Dusp6, Ect2,
Edil3, Elapor1, Fam89a, Fmo1, H2-q7-ps1, Hamp, Hmmr, Hook3, Hsd3b7, Itga1, Ivd, Kif20a, Cdk1, Lgsn, Mki67, Npas2, Nusap1, Paqr9, Pbk, Pld1, Prc1, Prorsd1, Psat1, Pttg1, Racgap1,
Ralgps2, RT1-CE16, RT1-CE5, Rufy1, S1pr2, Sack1d, Sbk1, Scrn1, Shcbp1, Ska1, Slc16a10, Slc25a12, Slc25a15, Slc6a6, Smc2, Smc4, Snx14, Socs2, Sparc, Spc25, St8sia1, Stab2, Steap3, Sult1e1, Tbc1d31,
Tmem144, Tnfrsf9, Trim2, Trim36, Ubd, Ugt2b1, Uqcc6, Vnn1, Wasf1
